AD-55-WK61_0.01uM
Homo sapiens, Harmonizome dataset NIBR DRUG-seq U2OS MoA Box Gene Expression Profiles

Dose=0.01uM, N-(4-(tert-Butyl)phenyl)-4-(pyridin-4-ylmethyl)isoquinolin-1-amine, RAF Inhibitor targeting BRAF, RAF1 (Novartis, 10090393)

Link: https://pubchem.ncbi.nlm.nih.gov/compound/10090393
Set type: drug perturbation
Association: gene-drug perturbation associations by differential expression of gene following drug perturbation
Measurement: gene expression by RNA-seq

Increased expression (3):
- EEF1A1 (eukaryotic translation elongation factor 1 alpha 1)
- RPS18 (ribosomal protein S18)
- RPS16 (ribosomal protein S16)
